JAK2 knockdown human GSE54645 sample 2067
Homo sapiens, Enrichr library Gene Perturbations from GEO

Study: GSE54645
Set type: genes differentially expressed after knockdown, knockout, mutation or overexpression of the named gene
Resource: http://www.ncbi.nlm.nih.gov/geo/

Up-regulated or higher (296):
AARS1, ACLY, ACOT7, ACTB, ACTG1, ACTR1A, ADRM1, AHCY, AIF1, AKR1B1, ALDOA, ALDOC, ANP32B, ANXA2, AP2M1, AP2S1, APEX1, ARF1, ARF3, ARL2, ARL6IP1, ARPC4, ATP5F1A, ATP5F1B, ATP5F1C,
ATP5MC2, ATP5MC3, ATP5MG, ATP5MJ, ATP5PD, ATP6V1E1, ATP6V1F, ATXN10, BANF1, BCAP31, BEX3, BNIP3, BNIP3L, BSG, BZW2, CAP1, CAPNS1, CCDC86, CCND3, CCT3, CCT7, CDC20, CDC34, CDCA8, CHCHD2,
CHST11, CHST6, CKB, CKS1B, CLIC1, CLPP, CLTC, COPE, CORO1A, CORO1C, COX5B, COX6A1, COX6B1, COX6C, COX7A2L, CPNE1, CS, CSNK2B, CTSC, CYBA, DARS1, DBI, DCPS, DCTN2, DCXR,
DGUOK, DNAJC15, DPYSL2, DRG1, DYNLRB1, EEF1G, EEF2, EIF1, EIF2S3, EIF3C, EIF3G, EIF3I, EIF4B, EIF4EBP1, EIF5A, EIF6, ELAVL1, ENO1, EPRS1, ERP29, FAU, FDFT1, FOLR1, FTH1, FTL,
GAPDH, GARS1, GDI2, GFI1B, GLO1, GLRX5, GMPS, GNAS, GPI, GPX4, GRB2, GSR, GSTM3, GSTO1, GTF2A2, GTF3A, GYG1, GYPC, H3-3A, H4C3, HBA1, HBA2, HBBP1, HBE1, HBG2,
HINT1, HLA-B, HNRNPC, HNRNPK, HNRNPL, HNRNPM, HSD17B10, HSPB1, IDI1, IFITM2, IFNAR2, IGFBP2, IL1B, INSIG1, ITM2B, KLHDC3, LAP3, LCP1, LDHA, LGALS1, LSM7, LTA4H, LYL1, MANF, MAPKAPK3,
MCM2, MCM4, MCM6, MDH1, MGST3, MIF, MLC1, MLEC, MLF2, MLLT11, MRPL18, MRPL4, MTHFD2, MYC, MYL4, MYL6, NCOA4, NDUFA3, NDUFA9, NDUFB11, NDUFB8, NDUFS5, NDUFV1, NFYC, NHP2,
NINJ2, NME4, NONO, NOP53, NUTF2, PAFAH1B3, PCBP1, PDCD6, PDIA3, PDLIM1, PEDS1-UBE2V1, PEF1, PGAM1, PGD, PHB2, PLK1, PNP, POLE3, POLR1D, POLR2E, PPP2R1A, PPP4C, PRDX1, PRDX6, PRKAR2B,
PRMT1, PRPF19, PSAP, PSMA7, PTBP1, PTPN6, PUF60, RAB1B, RAC1, RAC2, RALY, RCL1, RHD, RHOA, RPL12, RPL19, RPL28, RPL29, RPL3, RPL36, RPL36A, RPL37A, RPL8, RPN1, RPN2,
RPS10, RPS11, RPS17, RPS2, RPS3, RPS4Y1, RPSA, RRM2, RTN4, RTRAF, RUVBL2, S100A10, S100A4, S100A6, SCAMP2, SCAND1, SDCBP, SEC61B, SEC61G, SH3BGRL3, SHMT2, SLBP, SLC25A3, SLC25A6, SNF8,
SNRNP25, SNRPA, SNRPB, SNRPD2, SPINT2, SQLE, SRM, SRPRB, STOM, STRAP, TAF10, TAGLN2, TBCB, TFG, TIMP1, TKT, TMBIM6, TMEM50A, TPI1, TPT1, TPX2, TRIP12, TUBA1B, TUBA4A, TUBB,
TUBB3, TUBB4B, UBA1, UBA52, UBE2E3, UBE2M, UBE2Q1, UBE2S, UCK2, UCP2, UQCR10, UQCRFS1, UXT, VIM, VPS28, VPS51, WDR1, YWHAZ, ZMAT5, ZNF207, ZNF236

Down-regulated or lower (304):
USP16, CA1, RPL13A, XPOT, ZNF589, CCNL2, CCT2, B2M, RPL23A, METTL17, TCEAL9, CROCCP2, DNTTIP2, RPS25, GTF2H3, CFL1, ITGA4, CCT8, LOC399491, TTC36, GYPA, FANCL, H2AZ1, RPL34, ARGLU1,
EXOSC10, NKTR, SRSF7, SELENOF, ZNF160, TXNL1, ATP5PF, CLK2, SERBP1, TMEM50B, HAT1, TARDBP, STIP1, RPS18, DNM1L, SRSF11, SRP9, PMS1, DCP2, SRSF10, HMBOX1, ZFC3H1, LSM1, HSPE1, MTERF3,
ERH, CTTNBP2NL, RPS21, SEPTIN2, RBM26, BTF3, MTF2, DMTF1, ARHGDIB, LDHB, PUM3, ATP5F1E, CENPU, COX7B, UTP11, DHX15, SS18L1, HP1BP3, PSMB4, SRSF2, PAXBP1, PCNT, EIF4A2, HDC, ZNF638,
SMC4, TFRC, HSP90AA1, UQCRH, RPL7, CCNL1, FNTA, USP48, SLIRP, PPIB, HDAC1, RSRC2, PI4KAP2, RBM39, TMBIM4, RPL10A, OAT, SLC5A3, RPS27A, UBE2G2, MYL12B, EIF3K, RABGGTB, UBR5, NSA2,
PLCXD1, SOD1, NISCH, RBM5, ZNF266, ITGB3BP, PIEZO1, PCNA, UBA2, RPS26, NPIPA1, RPF1, CBX3, IPO9, BARD1, EXOSC8, SLC25A37, CD164, ARPC5L, MATR3, RFC4, PTPRO, PSME2, HMGN2, SUZ12,
RAD21, RPL11, TUG1, PSMA4, DDX39A, PSMC6, IMPA1, ELOC, RPL27A, COPB1, LTN1, DEK, RAP1B, DDX5, FKSG49, URI1, RPL27, PTCD3, KDM5D, MCM3, KHDC4, IRAK1BP1, TMEM126B, N4BP2L2, MAN2A2,
SCAF4, HSPD1, NAA50, PTPN7, RPS27, NOTCH2NLA, SNAPC3, HSP90B1, RARS1, SRSF1, RANBP6, NPM3, SNX5, WSB1, PTMA, RAN, RPL24, EIF3L, SRSF5, ZNF692, FNBP4, MAT2A, RPL37, RPS15, TOPBP1,
CYCS, GGCT, RPL4, EPM2AIP1, ZC3H15, PHIP, HMGN3, DAZAP1, RPL30, RPL6, JAK2, RPS7, DNMT1, FABP5, UBR4, SLTM, SAE1, IVNS1ABP, YBX1, OLA1, RSRP1, VBP1, RPS27L, MMADHC, ATP5PB,
TOP2B, ZNF292, HMGB2, ZNF721, STIL, PSIP1, RPS23, FASTKD1, PCLAF, CMTM6, MS4A3, RSL24D1, AK6, ORC6, HMGN1, SON, ECHDC1, METTL3, FCER1A, LSM3, NXF3, PABPC3, LRPPRC, DNAJA1, GABBR1,
HMGB1, ANKRD36B, COX7A2, CDC7, HNRNPDL, PIKFYVE, NDUFB6, SSB, TRMT13, SAMSN1, CMPK1, BIRC2, SREK1, DENND4B, HSPA8, ATF4, SNRPE, UROD, PSMA3, PIGP, TMEM123, TMSB4X, DDX1, C1D, FKBP11,
SLC25A36, EIF2S2, NBPF14, PKD1P1, RPS16, DCLRE1C, PNN, PPP1CC, VRK2, TAF1D, CSF2RB, RPS13, HNRNPA2B1, PDCD10, COXFA4, OSBPL8, LUC7L3, POLR2J, PNRC2, POLQ, RPL14, PRR11, EEF1A1, SUMO1, NARS1,
KNTC1, RPS24, MORF4L1, PNISR, ENY2, RPS19, TMSB10, ACSM3, HLTF, RPLP1, RPL21, USP1, CD46, CAPRIN2, UBE4A, PSMD6, EIF3E, GOLGA8A, FXR1, EIF4G2, ARPC2, NBPF15, RPL36AL, MPHOSPH6, CTNNBL1,
TCERG1, HNRNPH1, MPDZ, SRSF4
